# AD-86-OB87_0.01uM

Organism: Homo sapiens
Source: Harmonizome dataset NIBR DRUG-seq U2OS MoA Box Gene Expression Profiles
Set type: drug perturbation
Association: gene-drug perturbation associations by differential expression of gene following drug perturbation
Measurement: gene expression by RNA-seq

Dose=0.01uM, Tirbanibulin, c-src allosteric inihitor;Tubulin polymerization inhibitors;Antimitotic Drugs;Inhibitors of Signal Transduction Pathways;Src Kinase Inhibitors;allosteric Src inhibitor targeting SRC, TUBG2 (Novartis, 23635314)

Increased expression (7):
RPS29, RPS23, RPS21, RPS27A, UQCRQ, RPL31, RPS12

Decreased expression (3):
AK8 ZCCHC24 KLK6

Link: https://pubchem.ncbi.nlm.nih.gov/compound/23635314
